Perturbed factor: ZNF180 (DataSet_02_177)
Species: Homo sapiens
Database: KnockTF
Method: differential expression after knockdown or knockout of a transcription factor or cofactor; direction is not given

Most changed genes, in the source's order (500):
ZFP91-CNTF, LRFN5, ANO2, F7, OR2T8, SCARNA16, FAM41C, ACE2, DOCK1, C16orf89, DAB2IP, SLC9A9, CALB2, SLCO6A1, MARVELD3, ODAPH, PLEKHG1, THBS4, TACR1, HBB, SLC16A8, BAIAP2L2, KMO, CRB1, MN1,
PRR25, CORIN, LCN15, JSRP1, PDGFRL, TM4SF1, CALHM3, DPYD, ZFP28, GALNTL5, HNF1A, TNFRSF11A, NEK10, CHGB, GBP1, MFSD2A, PYY2, LOC388242, EDN1, SNTG2, GRIA2, CLEC3A, NOD2, LAX1, PGM5,
CADPS, CHST15, PLAC8, CRISPLD1, ITIH3, COL22A1, CPB2, FNDC8, COL12A1, ACTC1, PRSS55, HLF, CRHR1, MAL2, LOC284344, S100A2, FGF8, INPP4B, TMEM71, SPMIP5, KRT1, CLEC4C, CP, HEY2, EBF1,
P2RX3, SLC22A14, ANKRD30A, NKAIN2, CMTM2, IGSF5, TAS2R39, PRSS22, WNT11, DNAI1, SLC49A3, NHERF4, DMKN, TRIM60, ARHGEF10L, IL1R2, ZNF365, NUP210L, PTPRK, RAB9BP1, MACROH2A2, ASB2, IGFBP2, VEGFD, SLC26A5,
IDO2, EPS8L3, C19orf33, USP43, LRRTM2, TSPAN8, SPACA3, KCNK2, AQP7, OVCH1, SLX1B, FBLN7, GRID2, C10orf90, CACNA2D3, PRDM6, CNTN4, PTPRN2, SAMD14, SH2D5, RTL9, H3C1, APCDD1L, ADCY2, DDAH1,
SCAMP5, TNFAIP6, DBIL5P2, GPIHBP1, NBEA, DDI2, INMT-MINDY4, PSD3, ALDH3A2, DCDC2, HEG1, TG, SPTBN5, AUTS2, AFAP1L2, FAM110C, RGR, GABRB1, DNAH9, LAMC3, LEFTY2, UNC80, TNFRSF4, ANKRD35, LOC339807,
CSF2, TMEM40, NTS, IL11, STMN4, PYY, OR6V1, FER1L4, CREB3L3, LGSN, ECSCR, EFCAB6, LTC4S, ATP13A5, MYO5B, MAGED4B, SLIRP-OT1, FRY, SEC14L3, C9, DMRTC2, PLEKHG4B, TBX20, PLD4, LINC02908,
OR2Z1, LSAMP, FOXE3, SBSN, CPNE4, CLEC5A, HOXA3, NPR3, PRG4, MYO1B, PDLIM3, COLEC12, SELP, ALX1, CACNB4, LAMA3, MEFV, NLRC5, NLRP7, TRIM72, SLC17A8, HOTAIR, GHR, FBLN2, AADAC,
RHEX, IYD, CC2D2B, EFCAB5, ALDH8A1, CNTN5, TSTD1, SMAD1, NINL, RPL13AP3, KLRK1, DCAF8L1, POU4F3, SRPX2, CDH8, ANKK1, SOX7, C14orf180, CYP4F12, CALR3, IL1B, ABCA17P, OTOA, NKD1, MAP1LC3A,
OVCH2, RYR3, PRAM1, LRMDA, SSPOP, KLHL35, NEBL, MORN3, CYP3A43, STON1-GTF2A1L, RGS11, C4BPB, MYRF-AS1, IL2RA, ME3, CA7, TTLL6, CXCR2, PTCHD3, KCNK4, KLRC4, KRTAP5-9, IL12RB1, SEC14L5, EPB41L4A,
FUT5, BRDT, HS3ST4, OR2A7, TCL1A, FAM167A, PPP2R2B, CPA2, FGA, SHISAL2A, FAM43B, KIF19, CGB7, EML6, ARMH3, EML1, NCAM1, TMEM63C, FOLR3, ENKUR, WDR64, KLK15, NACA4P, WLS, CIMIP2C,
CD109, TPD52, VIP, SPATA12, PRDM16, TMPRSS3, PSG4, COLQ, CFAP299, IFFO1, HHLA2, ARHGAP40, GDPD2, EPHB1, SLC9A7, CPNE6, HPCA, CHRNG, ADAMTS17, GSTA2, ACTG2, FAM187B, HTR1D, CCT8L2, CIDEB,
LSP1, GALNT3, RBMXL2, RPL13AP20, SLC4A4, ZNF556, USHBP1, ALKAL2, GRIA3, CIROZ, PCYT1B, ADAMTSL3, AMBP, CAPN8, PDE6A, HOXC5, CDH15, CYP17A1, SLC6A4, KRT13, OMD, GFPT2, PCDHGA11, MEIOC, LGALS4,
DQX1, SLC25A34, NAV3, MPP4, CYP2J2, ADAMTS7, ANGPTL2, BHMT, HABP2, ALLC, WNT3A, GNA14, SMIM43, ZNF610, KRT86, DOK7, KLHL38, TH, UGT1A9, LHX1, AHR, UST, GLS2, OSBPL1A, MAPK4,
SOX13, HS6ST2, RIMKLA, CERKL, ARMCX4, POU5F1P3, PCDHA3, LMO3, GUCA1A, TRPM3, PRSS33, ATP6V0A4, ENDOU, PAQR5, CELA1, GALNT13, SFRP2, CADM3, IGF2, CAVIN3, C9orf152, ZNF667, LOC63930, ESR1, SGMS2,
C7orf33, S1PR3, CLCNKA, MYH6, CPLX3, GCK, TEX56P, DGKG, LCTL, GAS7, HSPB8, HMCN1, KCNG2, LOXL1, PDE6B, HSPA12A, HAVCR1, FUT6, LRRN2, LAMA2, PHOSPHO1, PTGIR, CLCN4, CLUL1, GGT5,
PDE1A, SEZ6L, CFAP276, CHST13, SEBOX, EPO, TGM5, HCST, EPHA2, DLGAP2, LRAT, KCNH3, CCL13, MARVELD2, CHRNE, CATSPERE, MS4A13, BDH1, SRGAP3, FREY1, PTP4A1, NCAN, NR5A2, TLX2, LIX1,
SLC14A1, EYA2, MAP2, IGSF9B, ANGPTL1, LY9, OR7C1, KLK14, CRB3, TTLL9, VSTM2L, GSTT2B, TMIGD2, PDE6C, NR1I2, CATSPERT, CCDC27, DCLK2, EGFL6, FLJ45079, CELSR1, ANKRD7, SH3BP4, NPPA, S100A7A,
CBY3, DND1, CCL3L3, PRSS12, FOXD4L5, LINC03124, NMB, SKAP1, TBX10, SLC45A2, JAG1, SLC2A6, OR6A2, CRYBB1, CGN, NPY1R, PRKN, TEKT5, FNTB, KLHDC9, TMEM132B, IL12A, MRGPRG, BTNL2, LOC338963,
SYNE1, PLN, CCNJL, TREML4, RNF222, MSMB, CCDC81, ZNF483, CLLU1-AS1, ADARB2, TEKTIP1, GALR3, KRT27, C2orf80, MCF2L, COXFA4L3, FCER2, TPH2, FITM1, PDE1C, IL10, FSTL5, GAP43, TMEM207, KRT9
